# LJP005 HA1E 24H-GDC-0980-10

Organism: Homo sapiens
Source: Enrichr library LINCS L1000 Chem Pert
Set type: genes differentially expressed after treatment with a drug or compound
Resource: https://clue.io/

Up-regulated or higher (86):
- AKR1C3 (aldo-keto reductase family 1 member C3)
- ALDH5A1 (aldehyde dehydrogenase 5 family member A1)
- AMDHD2 (amidohydrolase domain containing 2)
- ANK3 (ankyrin 3)
- ANXA1 (annexin A1)
- ANXA3 (annexin A3)
- ARL4C (ARF like GTPase 4C)
- ARMCX1 (armadillo repeat containing X-linked 1)
- ASPN (asporin)
- ATP9A (ATPase phospholipid transporting 9A)
- BEX3 (brain expressed X-linked 3)
- CA11 (carbonic anhydrase 11 (inactive))
- CAMK2N1 (calcium/calmodulin dependent protein kinase II inhibitor 1)
- CAMLG (calcium modulating ligand)
- CCDC93 (CCC complex scaffolding subunit CCDC93)
- CCP110 (centriolar coiled-coil protein 110)
- CD44 (CD44 molecule (IN blood group))
- CDC50B (cell division cycle 50 P4-ATPase accessory subunit B)
- CDH3 (cadherin 3)
- CDK19 (cyclin dependent kinase 19)
- CDKN1A (cyclin dependent kinase inhibitor 1A)
- CEP68 (centrosomal protein 68)
- CHI3L1 (chitinase 3 like 1)
- CLEC2B (C-type lectin domain family 2 member B)
- CREBL2 (cAMP responsive element binding protein like 2)
- CTSK (cathepsin K)
- CYBRD1 (cytochrome b reductase 1)
- CYTH1 (cytohesin 1)
- DCLK1 (doublecortin like kinase 1)
- DEPP1 (DEPP autophagy regulator 1)
- DNAJB6 (DnaJ heat shock protein family (Hsp40) member B6)
- DPYSL2 (dihydropyrimidinase like 2)
- DUSP4 (dual specificity phosphatase 4)
- DUSP6 (dual specificity phosphatase 6)
- EGFR (epidermal growth factor receptor)
- FOXN3 (forkhead box N3)
- GAB2 (GRB2 associated binding protein 2)
- GATA3 (GATA binding protein 3)
- GDPD5 (glycerophosphodiester phosphodiesterase domain containing 5)
- GLRX (glutaredoxin)
- GPNMB (glycoprotein nmb)
- GPR37 (G protein-coupled receptor 37)
- GPX4 (glutathione peroxidase 4)
- GREM1 (gremlin 1, DAN family BMP antagonist)
- HBP1 (HMG-box transcription factor 1)
- HOPX (HOP homeobox)
- HSD17B11 (hydroxysteroid 17-beta dehydrogenase 11)
- IFITM1 (interferon induced transmembrane protein 1)
- IRS2 (insulin receptor substrate 2)
- LMO3 (LIM domain only 3)
- LTA4H (leukotriene A4 hydrolase)
- LTF (lactotransferrin)
- MAP4K4 (mitogen-activated protein kinase kinase kinase kinase 4)
- MMP2 (matrix metallopeptidase 2)
- MPDZ (multiple PDZ domain crumbs cell polarity complex component)
- N4BP2L1 (NEDD4 binding protein 2 like 1)
- NELL2 (neural EGFL like 2)
- NFIB (nuclear factor I B)
- NINL (ninein like)
- NOP53 (NOP53 ribosome biogenesis factor)
- NPIPA1 (nuclear pore complex interacting protein family member A1)
- PDE4DIP (phosphodiesterase 4D interacting protein)
- PIK3CA (phosphatidylinositol-4,5-bisphosphate 3-kinase catalytic subunit alpha)
- PLSCR4 (phospholipid scramblase 4)
- PNISR (PNN interacting serine and arginine rich protein)
- POSTN (periostin)
- PPP1R16B (protein phosphatase 1 regulatory subunit 16B)
- PRKCQ (protein kinase C theta)
- PTPRO (protein tyrosine phosphatase receptor type O)
- RCBTB2 (RCC1 and BTB domain containing protein 2)
- RGCC (regulator of cell cycle)
- RGS5 (regulator of G protein signaling 5)
- RPS6KA5 (ribosomal protein S6 kinase A5)
- SCCPDH (saccharopine dehydrogenase (putative))
- SLC25A6 (solute carrier family 25 member 6)
- SOX4 (SRY-box transcription factor 4)
- SPRY2 (sprouty RTK signaling antagonist 2)
- SQSTM1 (sequestosome 1)
- SYNE2 (spectrin repeat containing nuclear envelope protein 2)
- TCF7L2 (transcription factor 7 like 2)
- TMEFF1 (transmembrane protein with EGF like and two follistatin like domains 1)
- TMEM204 (transmembrane protein 204)
- TRD (T cell receptor delta locus)
- TRIB2 (tribbles pseudokinase 2)
- VAT1 (vesicle amine transport 1)
- WDR19 (WD repeat domain 19)

Down-regulated or lower (119):
SSR1 MAGEA3 PAX8 KDELR2 PSMD12 TNC AK2 SCD TFRC AK4 MYCBP CXCL12 PRPS1 PTGDS ODC1 ICAM1 CLN5 ALDH1A1 CXCL8 RAB11FIP1 DDIT4 PLOD2 C11orf24 CASP7 NOTCH2
MLLT11 YWHAB IGFBP5 ACLY TNFAIP3 ENO1 TOMM34 RAB5C ATP5MC1 KRT4 KDELR3 INSIG1 TFF3 AMD1 PRKCA IGFBP3 RRS1 COL5A1 ATP2B4 MAMLD1 LEF1 CYCS EIF4EBP1 AOC1 MAGEA6
PLAC8 XBP1 H2BC12L JMJD6 BNIP3 MARS1 NEFL SCARB1 TFB2M CCL2 GSTM3 MAN1A1 NOP16 LGMN MAL PGK1 SLC16A3 LRRC59 P4HA1 EGF PYCR1 JCHAIN NELL1 NME1 PELI1
TSC22D2 MAGEA12 PHGDH PKM CDC42 KRT10 AURKA SERPINA5 DHRS2 PNP FKBP14 AQP3 MARCKS H2BC12 HSPB8 AMMECR1 CCL20 SQLE AP2B1 P4HA2 ANXA7 PNO1 PSAT1 TMED9 CHSY1
LDLR EAF2 TOX3 GPC3 CTSC KLF4 PPP1R2 DHCR24 FASTKD5 TSLIG3A GPD1L HSPA1A EIF4E ASNS SKIC8 HMGCS1 SRPRB S100A2 IL1RN
